# CC-15-TX17_1uM

Organism: Homo sapiens
Source: Harmonizome dataset NIBR DRUG-seq U2OS MoA Box Gene Expression Profiles
Set type: drug perturbation
Association: gene-drug perturbation associations by differential expression of gene following drug perturbation
Measurement: gene expression by RNA-seq

Dose=1uM, Mecamylamine, Nicotinic Receptor Antagonists targeting CHRNA2, CHRNA3, CHRNA5, CHRNB4, CHRNB3, CHRNA6, CHRNA1, CHRNB1, CHRND, CHRNE, CHRNG, CHRNA9, CHRNA10 (Novartis, 4032)

Increased expression (40):
- MYL2 (myosin light chain 2)
- C19orf33 (chromosome 19 open reading frame 33)
- MVP (major vault protein)
- PHPT1 (phosphohistidine phosphatase 1)
- RRP9 (ribosomal RNA processing 9, U3 small nucleolar RNA binding protein)
- NDUFS8 (NADH:ubiquinone oxidoreductase core subunit S8)
- GAPDH (glyceraldehyde-3-phosphate dehydrogenase)
- RPS15 (ribosomal protein S15)
- RPL18A (ribosomal protein L18a)
- RPS5 (ribosomal protein S5)
- FUOM (fucose mutarotase)
- LMNA (lamin A/C)
- COX8A (cytochrome c oxidase subunit 8A)
- CLTB (clathrin light chain B)
- SCAND1 (SCAN domain containing 1)
- HDAC5 (histone deacetylase 5)
- YIF1B (Yip1 interacting factor homolog B, membrane trafficking protein)
- RPS27 (ribosomal protein S27)
- NDUFA3 (NADH:ubiquinone oxidoreductase subunit A3)
- GUK1 (guanylate kinase 1)
- VPS28 (VPS28 subunit of ESCRT-I)
- TNNI3 (troponin I3, cardiac type)
- MAGED2 (MAGE family member D2)
- RHOC (ras homolog family member C)
- CRYAB (crystallin alpha B)
- RABAC1 (Rab acceptor 1)
- RPL35 (ribosomal protein L35)
- GAMT (guanidinoacetate N-methyltransferase)
- FES (FES proto-oncogene, tyrosine kinase)
- MZT2B (mitotic spindle organizing protein 2B)
- EIF5AL1 (eukaryotic translation initiation factor 5A like 1)
- KRT17 (keratin 17)
- RPL18 (ribosomal protein L18)
- MPG (N-methylpurine DNA glycosylase)
- HSD17B10 (hydroxysteroid 17-beta dehydrogenase 10)
- SNRPB (small nuclear ribonucleoprotein polypeptides B and B1)
- SELENOW (selenoprotein W)
- C1orf198 (chromosome 1 open reading frame 198)
- HAGHL (hydroxyacylglutathione hydrolase like)
- UBXN1 (UBX domain protein 1)

Decreased expression (28):
- TPT1 (tumor protein, translationally-controlled 1)
- NDN (necdin, MAGE family member)
- LRRC37B (leucine rich repeat containing 37B)
- NFKBIA (NFKB inhibitor alpha)
- KTN1 (kinectin 1)
- NACC1 (nucleus accumbens associated 1)
- PPY (pancreatic polypeptide)
- SCAF11 (SR-related CTD associated factor 11)
- WARS2 (tryptophanyl tRNA synthetase 2, mitochondrial)
- YBX3 (Y-box binding protein 3)
- BTG2 (BTG anti-proliferation factor 2)
- UBE2F (ubiquitin conjugating enzyme E2 F (putative))
- MTHFD2 (methylenetetrahydrofolate dehydrogenase (NADP+ dependent) 2, methenyltetrahydrofolate cyclohydrolase)
- RRP1B (ribosomal RNA processing 1B)
- FKBP9 (FKBP prolyl isomerase 9)
- TNRC6B (trinucleotide repeat containing adaptor 6B)
- TXNL4A (thioredoxin like 4A)
- AGO3 (argonaute RISC catalytic component 3)
- SLC30A1 (solute carrier family 30 member 1)
- GOPC (golgi associated PDZ and coiled-coil motif containing)
- DNAJC25-GNG10 (DNAJC25-GNG10 readthrough)
- CEBPG (CCAAT enhancer binding protein gamma)
- PFDN1 (prefoldin subunit 1)
- G3BP1 (G3BP stress granule assembly factor 1)
- HSCB (HscB mitochondrial iron-sulfur cluster cochaperone)
- MAGEA4 (MAGE family member A4)
- CAPN2 (calpain 2)
- YBX1 (Y-box binding protein 1)

Link: https://pubchem.ncbi.nlm.nih.gov/compound/4032
